# CHMP2A

Organism: Homo sapiens
Source: Harmonizome dataset LINCS L1000 CMAP CRISPR Knockout Consensus Signatures
Set type: gene perturbation
Association: gene-gene associations by differential expression of gene A following perturbation of gene B
Measurement: gene expression by L1000 assay

charged multivesicular body protein 2A. CHMP2A belongs to the chromatin-modifying protein/charged multivesicular body protein (CHMP) family. These proteins are components of ESCRT-III (endosomal sorting complex required for transport III), a complex involved in degradation of surface receptor proteins and formation of endocytic multivesicular bodies (MVBs). Some CHMPs have both nuclear and cytoplasmic/vesicular distributions, and one such CHMP, CHMP1A (MIM 164010), is required for both MVB formation and regulation of cell cycle progression (Tsang et al., 2006 [PubMed 16730941]).[supplied by OMIM, Mar 2008] (NCBI Entrez Gene Database, 27243)

Increased expression (250):
IFI44L, MX1, TNFSF10, IFIT1, HSPB1, COPS7A, ISG15, IFI27, HLA-B, PMP22, SPON2, IFI6, XAF1, YBX3, USP18, SRC, BMP4, CXCL10, AMDHD2, MYBPC1, ACADVL, EMP1, HERC6, PLA2G2A, PBXIP1,
IRF7, KRT6A, TGFBI, AKR1B10, LYPD3, OAS2, SOD2, RTN2, CXCL5, DNAJA3, LY6D, F13A1, RSAD2, FIS1, IFIT3, DUSP5, SERPING1, OAS1, KRT17, HSPB8, HLA-C, ACTC1, SPARCL1, SLC1A3, C1S,
C1QA, MSX1, S100A2, DDX60, SERPINB9, HLA-F, IRF9, GRIA2, CD163, IFITM1, PGGHG, MKNK1, ENPP2, PERP, IFI44, KLK11, DMPK, IFITM3, APOD, OAS3, GJA1, COLEC12, PITX1, RELB, WASHC4,
HLA-A, TRIM16, MX2, HMG20B, TCTA, TCF4, SELENOP, PI3, CAPNS1, TTN, DIO2, LGALS8, S100A7, SFN, SLC7A11, KRT1, ALOX5AP, KLHL41, A2M, TSKU, HMOX1, DNAJB2, MLPH, CTSH, ACTA1,
LTBR, CXCL11, SPRR1B, KRT16, DSP, IL1RN, RHOBTB3, HOPX, TNFAIP2, CKM, ACTN4, GBP1, TMPRSS11E, NRCAM, RAMP1, TUBB2A, CHAC1, CDK2AP1, PHF11, NECTIN2, TYMP, CD9, LEF1, LRP4, RHOB,
TPM2, TRAF3IP2, CD99, GALNT7, TGM2, ANKRD10, TGM3, PLTP, TNFRSF1A, C1QB, FBN2, ACTB, RIGI, SLN, CDC34, ALDH2, SH3GLB2, GPX1, SCD5, SLURP1, TBX3, STAT6, C1R, CST6, COG5,
RNASE1, PARP12, LUM, CSRP3, DSE, PLD3, FMOD, ME1, CHI3L2, CD14, CMTR1, AKR1B1, ALDH3A1, NDRG4, TNNC2, ATP6V0E2, EPB41L3, SERPINB3, DES, BIN1, MYC, DEPP1, CRNN, SNRNP70, RHOH,
FOXF1, ADAMTS5, RHOA, COL15A1, NUCB1, UBL3, CLCN3, PSMD3, RALGDS, P4HB, PLEKHA5, PLPP3, CRCT1, MYL1, HEBP2, CCN3, MMP11, SERPINB1, SUB1, SERPINB5, NEAT1, NAPA, TOM1, COL6A2, ZKSCAN1,
CXCL13, TRAF1, SERPINB8, NAMPT, PEA15, CAMK1, POLR1D, SPINK5, CCL8, DUSP14, MLF2, IGF2R, JUNB, SEPTIN10, OSR2, PRR5, SEC14L2, FSTL1, KANK1, MYO10, MBOAT7, ASNS, ADA, KRT6B, BHLHE40,
OASL, AKT1, CXCL8, PTP4A3, TMEM259, IGFBP2, RHCG, FCGRT, SLC25A11, MAPKAPK2, MBL2, CD151, IL32, SERPINB4, SSX1, SHFL, CALML5, MYL2, RABAC1, TLE5, SOX4, SERPINB2, VAMP1, COL7A1, METRN

Decreased expression (249):
CXCL12, C7, MAGEA3, CDC42EP3, ALCAM, EPCAM, TSPYL5, SORL1, ADD3, GSTM3, ADIRF, BRCA1, PTK2, THBS1, TOB1, NPY1R, SGCE, RPA3, SFRP1, TMT1A, SLC3A1, HTRA1, COLEC11, ID1, THBS2,
CPE, PDCD4, CYFIP2, CD200, ADO, PROM1, RGS4, PPP1R16B, ACAT2, ARHGAP29, KCNJ16, BEX1, PTDSS1, NGRN, LEFTY1, TFDP1, GCA, RAPGEF5, ODC1, UMOD, PLK1, ASRGL1, PLN, PTGS2, ICAM2,
DEFA4, CALB1, ATIC, POGLUT2, PTGER4, FAM171A1, FABP1, LSM5, PADI2, AZIN1, SERPINE2, CLC, AHCY, HACD2, G0S2, BAMBI, MYH11, PLLP, AGTR1, ARL6IP1, CRABP1, SLCO3A1, ANXA1, DKK1, FLRT3,
CRELD2, CDKN1B, DCXR, MFAP3L, COBLL1, CEBPD, PCLO, MACIR, STK10, ACTA2, NR2F2, MLF1, SLC12A1, DAXX, PLPBP, GBA3, ZFAND1, ANK2, ARHGAP15, ELF5, SLC35A3, CRISP3, P2RX5, PPP3CA, ADGRL2,
MGAM, NAP1L1, TFPI2, LY75, LMO2, CEP15, SERPINA1, CPT1A, FZD6, PPIB, MPO, DHCR24, LYL1, MSLN, ANK3, PRKACB, NUP93, P3H4, HS2ST1, IFRD2, TMEM50B, NOLC1, CRYZ, RCN2, MAGEA12,
C14orf132, UBE2E3, FXYD2, DDB2, COL4A3, EAPP, UROS, SLC20A1, ROBO1, XPNPEP1, TEK, CARMIL1, ATP1A1, CCNI, PEG10, PHF20, DSCC1, ADGRG6, IFT52, NPHS2, SHCBP1, PTPRN2, UGT2B28, CDC7, RNF138,
PDE8A, AIMP2, HSD11B2, WDR3, MSH2, CCN2, PCYOX1L, TEX30, CNOT9, GNAQ, SEC11A, CDH1, PBLD, DACT1, ACOT7, DNAJB4, SPAG5, PEG3, NFU1, EML4, CTDSPL, SUPV3L1, DPYD, KCNJ15, NUDT9,
BGN, PRPF4, MYBL1, USP1, MTMR2, ERI2, SLC39A8, PNO1, TCF21, CAMP, NUDT21, OAT, DNASE1L3, WT1, ADI1, PPP1R7, HSPH1, ESD, MARCKS, SMS, CYP1B1, SNRPG, MYH10, CMC2, CCNE2,
CDH2, DIAPH2, ALB, IPO13, PRKAR2B, MUC16, CMAHP, IARS2, MBD1, SGK1, UBE2C, MAL, IRAK3, SFPQ, PAH, CAST, G3BP1, PPBP, MICAL2, AGO2, CLINT1, MOK, LRP2, ADGRF5, PIGK,
CLDN10, RARRES1, BST1, HMGN3, ADK, PRG2, FAIM, ISYNA1, EXOSC4, ILKAP, DPYSL3, ACAT1, LZTS3, GINS2, EMC9, SKAP2, MPC1, KCTD12, CDC27, MYCN, KPNA2, PDE10A, TBL1XR1, ATRAID

Link: https://ncbi.nlm.nih.gov/gene/27243
